Set: BRD-K72414522_AZD-5438_A375_24_h_0.04_um
Species: Homo sapiens
Database: Harmonizome dataset LINCS L1000 CMAP Signatures of Differentially Expressed Genes for Small Molecules
Set type: small molecule perturbation
Association: gene-small molecule associations by differential expression of gene following small molecule perturbation
Measurement: gene expression by L1000 assay

Increased expression (45):
BST2, FBLN1, SESN1, PSAT1, AKR1B10, HNMT, GALNT1, ATP6V0E2, AGT, SPOCK1, GSDME, PVALB, GCLC, CCL5, VWA8, UCP2, 1060P11.3, ABCC5, NTRK2, DCUN1D4, SERPINI1, PSPH, SFTPB, SFN, BEX1,
RGS2, DHDDS, CEP15, EMP3, EIF5A, CLU, EGFR, SLC7A11, GYS1, ANXA4, PGD, APLP2, MXRA5, GATA3, SLC38A1, RAB31, TCF7L2, AHNAK, ABLIM1, PCP4

Decreased expression (43):
- FOXC1 (forkhead box C1)
- RGCC (regulator of cell cycle)
- HSPH1 (heat shock protein family H (Hsp110) member 1)
- CXCL12 (C-X-C motif chemokine ligand 12)
- TMSB15A (thymosin beta 15A)
- SNAI2 (snail family transcriptional repressor 2)
- CKS2 (CDC28 protein kinase regulatory subunit 2)
- CREB1 (cAMP responsive element binding protein 1)
- MT1F (metallothionein 1F)
- KLK10 (kallikrein related peptidase 10)
- CEMIP2 (cell migration inducing hyaluronidase 2)
- PLEKHM1 (pleckstrin homology and RUN domain containing M1)
- ITM2A (integral membrane protein 2A)
- INPP5F (inositol polyphosphate-5-phosphatase F)
- SCGB1D2 (secretoglobin family 1D member 2)
- RGS13 (regulator of G protein signaling 13)
- DYNLL1 (dynein light chain LC8-type 1)
- CDH3 (cadherin 3)
- BGN (biglycan)
- YTHDF1 (YTH N6-methyladenosine RNA binding protein F1)
- G0S2 (G0/G1 switch 2)
- CCK (cholecystokinin)
- CAB39 (calcium binding protein 39)
- DLC1 (DLC1 Rho GTPase activating protein)
- HSPA1A (heat shock protein family A (Hsp70) member 1A)
- COL9A3 (collagen type IX alpha 3 chain)
- NGRN (neugrin, neurite outgrowth associated)
- MMP9 (matrix metallopeptidase 9)
- RASGRP3 (RAS guanyl releasing protein 3)
- SPRY4 (sprouty RTK signaling antagonist 4)
- MARCKSL1 (MARCKS like 1)
- MT1M (metallothionein 1M)
- UGCG (UDP-glucose ceramide glucosyltransferase)
- DNAJA1 (DnaJ heat shock protein family (Hsp40) member A1)
- RAP1GAP2 (RAP1 GTPase activating protein 2)
- CTBP2 (C-terminal binding protein 2)
- USP6NL (USP6 N-terminal like)
- PRKD3 (protein kinase D3)
- HSPA6 (heat shock protein family A (Hsp70) member 6)
- TCN1 (transcobalamin 1)
- GALNT6 (polypeptide N-acetylgalactosaminyltransferase 6)
- H4C3 (H4 clustered histone 3)
- HSPA8 (heat shock protein family A (Hsp70) member 8)
